# MK-3903_A498

Organism: Homo sapiens
Source: Harmonizome dataset Tahoe Therapeutics Tahoe 100M Perturbation Atlas
Set type: drug perturbation
Association: gene-drug perturbation associations by differential expression of gene following drug perturbation
Measurement: gene expression by RNA-seq

MK-3903 perturbation in A498 cell line (Tahoe Therapeutics)

Increased expression (100):
- IGFBP3 (insulin like growth factor binding protein 3)
- FTL (ferritin light chain)
- VIM (vimentin)
- ARIH1 (ariadne RBR E3 ubiquitin protein ligase 1)
- ZSWIM6 (zinc finger SWIM-type containing 6)
- KCNMA1 (potassium calcium-activated channel subfamily M alpha 1)
- HSP90B1 (heat shock protein 90 beta family member 1)
- HSPA5 (heat shock protein family A (Hsp70) member 5)
- TMSB10 (thymosin beta 10)
- GAPDH (glyceraldehyde-3-phosphate dehydrogenase)
- FTH1 (ferritin heavy chain 1)
- FRMD4A (FERM domain containing 4A)
- SOD2 (superoxide dismutase 2)
- RABGEF1 (RAB guanine nucleotide exchange factor 1)
- MTHFD2 (methylenetetrahydrofolate dehydrogenase (NADP+ dependent) 2, methenyltetrahydrofolate cyclohydrolase)
- EEF2 (eukaryotic translation elongation factor 2)
- ABL2 (ABL proto-oncogene 2, non-receptor tyrosine kinase)
- CXCL8 (C-X-C motif chemokine ligand 8)
- CREB5 (cAMP responsive element binding protein 5)
- CRY1 (cryptochrome circadian regulator 1)
- RND3 (Rho family GTPase 3)
- GOLGB1 (golgin B1)
- RPL23 (ribosomal protein L23)
- UBA6 (ubiquitin like modifier activating enzyme 6)
- EGFR (epidermal growth factor receptor)
- SCD (stearoyl-CoA desaturase)
- PPP1R15A (protein phosphatase 1 regulatory subunit 15A)
- EXT1 (exostosin glycosyltransferase 1)
- SP100 (SP100 nuclear body protein)
- NFATC2 (nuclear factor of activated T cells 2)
- MLF1 (myeloid leukemia factor 1)
- ELL2 (elongation factor for RNA polymerase II 2)
- RPS19 (ribosomal protein S19)
- FOSB (FosB proto-oncogene, AP-1 transcription factor subunit)
- COG5 (component of oligomeric golgi complex 5)
- ATF3 (activating transcription factor 3)
- GPC6 (glypican 6)
- EFNA5 (ephrin A5)
- RPS4X (ribosomal protein S4 X-linked)
- ALCAM (activated leukocyte cell adhesion molecule)
- CANX (calnexin)
- EIF1 (eukaryotic translation initiation factor 1)
- TMBIM6 (transmembrane BAX inhibitor motif containing 6)
- GPC5 (glypican 5)
- KIRREL3 (kirre like nephrin family adhesion molecule 3)
- PLOD2 (procollagen-lysine,2-oxoglutarate 5-dioxygenase 2)
- TRIO (trio Rho guanine nucleotide exchange factor)
- HDAC9 (histone deacetylase 9)
- IFRD1 (interferon related developmental regulator 1)
- SUCO (SUN domain containing ossification factor)
- ANXA2 (annexin A2)
- INTS6 (integrator complex subunit 6)
- DCBLD2 (discoidin, CUB and LCCL domain containing 2)
- SEC24D (SEC24 homolog D, COPII component)
- RPL35A (ribosomal protein L35a)
- CTBP2 (C-terminal binding protein 2)
- RAB2A (RAB2A, member RAS oncogene family)
- ATF6 (activating transcription factor 6)
- CADM1 (cell adhesion molecule 1)
- RPS8 (ribosomal protein S8)
- SPTY2D1 (SPT2 chromatin protein domain containing 1)
- HLA-A (major histocompatibility complex, class I, A)
- EIF3H (eukaryotic translation initiation factor 3 subunit H)
- RPL34 (ribosomal protein L34)
- RAB7A (RAB7A, member RAS oncogene family)
- NDEL1 (nudE neurodevelopment protein 1 like 1)
- MT2A (metallothionein 2A)
- FMNL2 (formin like 2)
- VMP1 (vacuole membrane protein 1)
- IFITM3 (interferon induced transmembrane protein 3)
- ZCCHC7 (zinc finger CCHC-type containing 7)
- ESYT2 (extended synaptotagmin 2)
- MYADM (myeloid associated differentiation marker)
- GBE1 (1,4-alpha-glucan branching enzyme 1)
- IARS1 (isoleucyl-tRNA synthetase 1)
- MCL1 (MCL1 apoptosis regulator, BCL2 family member)
- SEC24A (SEC24 homolog A, COPII component)
- SIK3 (SIK family kinase 3)
- FOS (Fos proto-oncogene, AP-1 transcription factor subunit)
- EGR1 (early growth response 1)
- RPL12 (ribosomal protein L12)
- SAMD4A (sterile alpha motif domain containing 4A)
- RRP12 (ribosomal RNA processing 12 homolog)
- SEC31A (SEC31 homolog A, COPII component)
- HBP1 (HMG-box transcription factor 1)
- RLF (RLF zinc finger)
- HLA-B (major histocompatibility complex, class I, B)
- CALR (calreticulin)
- KPNB1 (karyopherin subunit beta 1)
- RAB1A (RAB1A, member RAS oncogene family)
- B2M (beta-2-microglobulin)
- LRRFIP1 (LRR binding FLII interacting protein 1)
- RPL35 (ribosomal protein L35)
- ADNP (activity dependent neuroprotector homeobox)
- RPLP1 (ribosomal protein lateral stalk subunit P1)
- PABPC1 (poly(A) binding protein cytoplasmic 1)
- FNIP1 (folliculin interacting protein 1)
- HIVEP2 (HIVEP zinc finger 2)
- MSR1 (macrophage scavenger receptor 1)
- SEMA4A (semaphorin 4A)

Decreased expression (100):
NAMPT POTEF ASPH NRP2 RPS2 NRIP1 SMAD3 TOP2A HNRNPA2B1 TFPI ABCA1 SPARC GLS2 CENPF ITGB1 CCL2 RAI14 UGCG XPO1 MYH9 ANLN TNS3 PTBP3 AP2B1 SPTBN1
SP3 TSHZ2 AGFG1 GNA12 LOXL2 UBE2G1 CP RBM39 RTN4 ASPM GCC2 MSN PBX1 HPCAL1 ZC3HAV1 DDIT4 UBQLN1 NRP1 VCAN NR3C1 MKI67 GLIS3 APOL1 SET GPAT3
EML4 NPM1 QKI IFIT2 TPM1 UBR5 ZFP36L1 RNF216 COL4A2 DHRS3 PAPSS2 SLTM TGFB2 DAPK1 STK17A WDR43 ECPAS CNBP LITAF FAM20C ARFGEF1 TGFBI CAPRIN1 ARL6IP1 TBL1XR1
ELF3 P3H2 CREB3L2 COA1 PALS2 HIF1A TPX2 PLEKHB2 RRBP1 TAF1D IGFN1 UBE2D2 MAP3K2 RRM2 NUCKS1 ANKRD10 ACTN4 AOPEP PACSIN2 ITGAV SLFN5 RAD21 PTGR1 MRTFA ADAM10
